BRD-K70685307
Homo sapiens, Harmonizome dataset LINCS L1000 CMAP Chemical Perturbation Consensus Signatures

Set type: small molecule perturbation
Association: gene-small molecule associations by differential expression of gene following small molecule perturbation
Measurement: gene expression by L1000 assay

Increased expression (246):
TMEM50A, NPEPPS, MYCBP2, SMC3, TUT4, NBPF10, SUGP2, API5, DOCK9, RRAS2, USP24, TJP1, KTN1, ADNP, GOLGA8A, CHD4, ELOVL5, HERC2, TRIM22, ABCA1, ROCK1, SNX1, WDR91, CPT1A, DMD,
TARS1, WDR59, XPC, APPBP2, NKTR, SETD1B, PARD3, CELSR2, DNMT1, SYPL1, TCERG1, GRAMD2B, ATP2B4, ATRX, UBR5, NF1, YEATS2, PGM1, DEPTOR, PKD2, USP32P2, BCL2L2, ZNF274, RALBP1, RNF19A,
VPS13B, SLC23A2, TSPYL5, AHCYL1, YES1, CPOX, TRAPPC10, HIPK1, PHC1, KATNIP, HELZ, BACE1, RNPEP, HEG1, MYO10, MED13, REC8, CEP350, ATXN7, NT5E, FNBP4, ZDHHC11, STX16, UBXN4, WASHC5,
MED1, DMXL1, SCAF8, ENGASE, MDN1, GGA3, ENTREP1, SNX19, ZNF217, JAK1, PYGL, EPB41L2, SRSF11, SEC14L1, PRKDC, ATM, ATRN, SZT2, EPOR, UBE4A, RBM41, LBH, TNRC6B, SNX27, MFHAS1,
CSPP1, IPO7, RECK, BLTP1, TRIM66, METTL3, KDM3B, NUP210, EP400, VPS13C, FARP1, LONP2, LRRC8D, COL7A1, SPG11, NFAT5, RBM15B, SETD6, SLC9A8, ARFGEF1, RBM26, DNAJC13, OXTR, LINC01963, MAP3K5,
SMARCA5, KMT2A, LRP12, ANKRD10, TASOR, NEIL1, SLC6A16, TMEM212, PODXL, FRMD4B, RBM5, PHF3, PNN, ARID1A, BRD4, ZNF195, CASK, LPXN, MAP3K9, ATP10A, VCAN, SMARCA4, ZHX3, EMC2, NPTN,
ANKRA2, HS3ST3A1, GABBR1, TNS1, SMARCA2, FZD6, TRAK1, PPP2R3A, SMCHD1, FNBP1, PKD1P1, PMPCA, MAPK9, NAA15, USP33, NEAT1, PSG2, HNRNPR, IFI16, LOXL1, LRIG1, IKBKB, SLC35E2B, MEAK7, AVIL,
SETD5, BRD7, CP, MCM3, CHST4, KLHL3, ZNF23, KANK2, TXNRD1, HUWE1, CLIP1, CHD9, PILRB, NOTCH4, DDX3X, ANKRD17, SEMA4D, MED23, HDAC9, SMURF1, CLDN10, ZNF337, TDRD12, RBM47, SELENOP,
PHKB, SERINC5, AMIGO2, GOLPH3, SIPA1L1, APOL1, ANKRD11, SAMD9, METTL25B, PTK2B, IRS2, ANKS1A, LMF1, PRKCI, DOCK10, TOP2B, SLAMF1, LPIN2, GLG1, CEP68, RAD21, BBS1, HECTD4, SRPK1, LRRC40,
SYNRG, MOXD1, HTATSF1, FA2H, TCEA1, SNTB2, DCAF4, TESMIN, NEMF, VPS13D, RUFY3, IPO5, RAB9A, GBE1, MAP2K1, MSN, RASSF2, TYK2, MCM2, NUP133, MFSD6

Decreased expression (315):
DTYMK H1-5 SPC25 ERVMER34-1 ASIP CHPF LAGE3 DPM2 BNIP1 FARS2 XPO4 ATXN7L1 PAX3 SCNN1D MRPL52 SIVA1 MAPK8IP2 CHEK2 CCDC59 GLB1 LHX5 HAX1 WDR25 NAT1 RNF25
SDHAF1 TIPIN HOXA7 HAAO DLX2 COL13A1 SNTG2 NEUROG3 BRSK2 POLR2D H2AC18 SHH IDI2-AS1 TMEM106C PCGF1 SZRD1 HIRIP3 RPAIN RBFOX1 DRG2 ABHD8 ITGAE MYF6 ZNF771 ADM2
HUS1 CPNE6 HTR7 H3C1 EMC6 DERL2 ARR3 MCUR1 RETN COL2A1 GMPPA ACOT8 SDF4 ABCG5 NTAN1 H2BC3 TIMM8A TPD52L2 NDUFA2 NUCB1 TULP1 H2BC14 CENPO SLC1A7 MAP3K10
GNRHR LBX1 SRRD MTHFR PRG2 BCL7C HCRT KPTN MTRF1L TBC1D30 GDAP1 INTS12 PITX2 NTN1 PYGO1 ZBTB7C H1-4 ATRAID RPP30 VAMP5 GALR3 ELN PYCR1 H1-3 MAPK3
POU6F2 CCDC88C HBQ1 HCCS AGRP HOXD12 DACH1 SPOUT1 PRLH H2BC17 FOXL1 ANGPT4 BMP5 ELP5 FKBP14 MTG1 AURKAIP1 UTS2 MTTP FZD8 LRRC20 PPP1R37 TSLIG2 ARPC5L SIGLEC6
HRC MRPL41 PIAS2 NCAPH2 NDUFB8 VSX1 MTMR12 RPL3L SYNPO2L SPAG11B CACNA1F TLX3 OMP KRT33A NELL1 GPR25 GLP2R PARPBP HIC1 ABHD17A GRIN2D ATP2B3 ZNF668 GPC3 CDC25C
NDUFA9 EIF4A1 SOWAHC DNAJC8 CHML DHFRP3 POU3F3 SFT2D2 ABHD10 H3-4 DOT1L EMC9 ADAMTS13 ATOX1 AAGAB CCAR2 SLC13A2 BAIAP2 FGF8 NME8 GSDMD LRIT1 WIF1 UROS KAZALD1
MED27 PRDM8 GPR50 GDNF DEFA4 RABEPK FZD9 C22orf31 PSMC3IP STMN3 SGCA BIRC5 SCNM1 PNLIPRP2 GPR173 UTP14A TNNT3 ZSCAN2 SULT1E1 FAM3A MYH7 GP9 SUV39H2 ECE2 H2AC8
MATN3 NKX2-8 SLC2A8 DRD4 IL17RC SDF2L1 ACTR5 E2F1 IRGC LAMC3 NPM3 GNGT1 ATP1A3 WNT1 ICAM5 ZMAT4 LPAR4 MLX PRDM16 GAS2 TMX2 ESM1 CACNA1E TRIM3 HSPBP1
DDN CCL25 SCRT1 GUF1 TRAPPC3 SLC5A12 FSCN2 RASL11B ISOC2 LFNG GCK GPATCH3 ABO GALR2 GPR32 SGCB CLC NEURL1 MYL11 SAP30BP NECAB2 MEP1A SYNGR4 RPIA SLC39A1
MVK GSC2 SURF2 PPIH OR2F2 H4C1 TACO1 PPY DSN1 SPAM1 PPID THAP3 GRWD1 CRABP1 EXOSC5 TIMM10 BTNL3 SLC67A2 NFE2L2 KRTAP4-7 GPR135 PITX3 FBXL15 MANF C12orf43
S100P MGMT HOXA4 GZMM OR3A2 NCBP2 CYP27A1 CHRNB4 NUBP2 TNNC2 TPSG1 GPN3 MLN OTUD7B PPP2R3C SCN1B NEUROD4 THAP9 SYT5 ATG4B MIS12 TNNI1 UBE2M CLPB MXD4
ZMAT5 NXT1 NENF SNAP29 SNRPD2 GTF3C4 CINP LMAN2L TEX14 GLT8D2 TBCCD1 NRAP EIF4E2 SNN TAOK2
